CPC013 PC3 24H-st4066738-10.0
Homo sapiens, Enrichr library LINCS L1000 Chem Pert

Set type: genes differentially expressed after treatment with a drug or compound
Resource: https://clue.io/

Up-regulated or higher (21):
FBXO11, CD53, DPY19L2P2, NOS3, AP3S2, CENPS, CREBBP, ADGRB1, PHKB, CLDN7, DLG3, AMDHD2, CD55, EHD1, CD6, CHD3, EMC7, PRKAR1A, HHEX, BAHD1, ESR1

Down-regulated or lower (19):
ACAA2 BCKDHB DEFB1 ECPAS H2BC8 HMOX1 HUNK HUS1 KAT8 KCND3 KIAA0319L MPZL1 NASP NOX4 NPAS2 NR4A2 PPIA TAPBPL WDR7
